Organism: Mus musculus
Source: Enrichr library RummaGEO DrugPerturbations 2025
Set type: genes differentially expressed after treatment with a drug or compound
Resource: https://rummageo.com/

Up-regulated or higher (24):
Zfand2b, Cep164, Trh, Pnisr, Tgfb2, Rfx2, E4f1, Ncr1, Sh3bp2, Ntn4, Cd40, Noc4l, Taf13, Trafd1, Arhgap30, Gse1, Tapbpl, Nicn1, Tacr1, Id3, Colec12, Timp2, Sema3d, Dpp7

Down-regulated or lower (75):
- Tex10 (testis expressed gene 10)
- Asprv1 (aspartic peptidase, retroviral-like 1)
- Elapor2 (endosome-lysosome associated apoptosis and autophagy regulator family member 2)
- Sgk1 (serum/glucocorticoid regulated kinase 1)
- Tdo2 (tryptophan 2,3-dioxygenase)
- Nfia (nuclear factor I/A)
- Cdhr2 (cadherin-related family member 2)
- Rhou (ras homolog family member U)
- Gpx3 (glutathione peroxidase 3)
- Ppp4c (protein phosphatase 4, catalytic subunit)
- Adgrg6 (adhesion G protein-coupled receptor G6)
- Desi2 (desumoylating isopeptidase 2)
- Mospd1 (motile sperm domain containing 1)
- Trappc10 (trafficking protein particle complex 10)
- Crybb1 (crystallin, beta B1)
- Ccr2 (C-C motif chemokine receptor 2)
- Gins2 (GINS complex subunit 2)
- Gsto1 (glutathione S-transferase omega 1)
- Tbc1d20 (TBC1 domain family, member 20)
- Ttc39c (tetratricopeptide repeat domain 39C)
- Ccdc200 (coiled coil domain containing 200)
- Nanos1 (nanos C2HC-type zinc finger 1)
- Tinagl1 (tubulointerstitial nephritis antigen-like 1)
- Vcan (versican)
- Atp8b4 (ATPase, class I, type 8B, member 4)
- Rrbp1 (ribosome binding protein 1)
- Klk9 (kallikrein related-peptidase 9)
- Aldh9a1 (aldehyde dehydrogenase 9, subfamily A1)
- Acta2 (actin alpha 2, smooth muscle, aorta)
- Cdkn2c (cyclin dependent kinase inhibitor 2C)
- Gstt1 (glutathione S-transferase, theta 1)
- Lcp2 (lymphocyte cytosolic protein 2)
- Tmed5 (transmembrane p24 trafficking protein 5)
- Nfkbiz (nuclear factor of kappa light polypeptide gene enhancer in B cells inhibitor, zeta)
- Fos (Fos proto-oncogene, AP-1 transcription factor subunit)
- Zfp703 (zinc finger protein 703)
- Nfkbia (nuclear factor of kappa light polypeptide gene enhancer in B cells inhibitor, alpha)
- Casz1 (castor zinc finger 1)
- Zfp575 (zinc finger protein 575)
- Tcf23 (transcription factor 23)
- Ext1 (exostosin glycosyltransferase 1)
- Egr1 (early growth response 1)
- Pgam1 (phosphoglycerate mutase 1)
- Aloxe3 (arachidonate lipoxygenase 3)
- Pak1ip1 (PAK1 interacting protein 1)
- Lipg (lipase G, endothelial type)
- Fblim1 (filamin binding LIM protein 1)
- Cmip (c-Maf inducing protein)
- Colgalt1 (collagen beta(1-O)galactosyltransferase 1)
- Pdia5 (protein disulfide isomerase associated 5)
- Tnfrsf11a (tumor necrosis factor receptor superfamily, member 11a, NFKB activator)
- C1rl (complement component 1, r subcomponent-like)
- Nipal1 (NIPA-like domain containing 1)
- Hhipl1 (hedgehog interacting protein-like 1)
- Pif1 (PIF1 5'-to-3' DNA helicase)
- Tnpo1 (transportin 1)
- Il6 (interleukin 6)
- Sfta2 (surfactant associated 2)
- Bmx (BMX non-receptor tyrosine kinase)
- Cited2 (Cbp/p300-interacting transactivator, with Glu/Asp-rich carboxy-terminal domain, 2)
- Ccnb2 (cyclin B2)
- Lman1 (lectin, mannose-binding, 1)
- Prok2 (prokineticin 2)
- Smg7 (SMG7 nonsense mediated mRNA decay factor)
- Gpr85 (G protein-coupled receptor 85)
- Rreb1 (ras responsive element binding protein 1)
- Gpc1 (glypican 1)
- Crispld2 (cysteine-rich secretory protein LCCL domain containing 2)
- Tpx2 (TPX2, microtubule-associated)
- Mmgt1 (membrane magnesium transporter 1)
- Eci2 (enoyl-Coenzyme A delta isomerase 2)
- Cenpe (centromere protein E)
- Trib1 (tribbles pseudokinase 1)
- Klf4 (Kruppel-like transcription factor 4 (gut))
- Ryr1 (ryanodine receptor 1, skeletal muscle)

Gene list: GSE183176 0 V 1 GLUTAMINE MOUSE
Study: GSE183176
